# Cdk7 Thz1 Alters Ends GSE102243 1

Organism: Homo sapiens
Source: Enrichr library RNAseq Automatic GEO Signatures Human
Set type: genes differentially expressed between conditions of a GEO RNA-seq study

Up-regulated or higher (250):
ECM1, LRRC75A, MID1IP1, VEGFA, FDFT1, MMP14, ETV5, WASH5P, ICAM5, COL27A1, POU4F1, FTH1, FOSL2, INHBA, CLCN6, FCGRT, SIRPB1, YJEFN3, CORO1B, NDRG1, INSIG1, SIRPA, ADGRA2, DHCR24, PREX1,
FADS2, ELANE, MS4A14, CEBPE, LCP1, PLCB2, RPL28, CACNB1, LAMA3, EVI2B, SCGB3A2, MYB, HGF, RPLP1, BCKDHA, NXF3, AFF1, SERPINH1, B4GALNT2, PHF21A, CSF3R, PALM2AKAP2, STXBP1, YPEL2, TPSD1,
CRELD1, TRIM9, FHIP1B, VSIG4, C1orf21, TRGC1, TENT5A, FTL, LOX, CCDC14, SV2A, AP000769.1, PDE4B, CD300LF, MTATP6P1, FAM193B, SCART1, SHOX2, SYNE2, NAV1, TPCN1, RP11-777B9.5, GRIK5, DENND5A, MTRNR2L12,
HLA-DPA1, CDH24, PCYT1B, IRX3, TNS1, SIPA1L2, AC012314.4, DLG4, MZF1, TRGC2, ACSM3, RP11-159D12.5, APLP2, CYFIP2, SLC27A1, DGKA, GFI1, SYK, GLI3, DDIT4, SERPINB8, ENO2, IDUA, APOBEC3G, PTPN22,
BCL11A, SESN3, WDR27, NEDD4L, DHCR7, SULT1C2, ZFP36L1, RPL13A, AZU1, ZMYM3, OGT, ADGRE5, NEURL1B, PRTN3, HSPG2, UQCR10, AC012314.6, ARAP1, NHSL1, TPSAB1, SIGLEC12, ZNF692, LINC03040, STING1, LYZ,
LTBP4, ABCD4, TRGJP1, SLC28A3, MTND2P28, PTPRF, MS4A7, CTSG, OPTN, CDKN1B, TFPI, ACACB, LAIR1, GYS1, PFKFB4, RPL9P8, AC005077.14, AC012314.1, RAB37, ATG16L2, NEO1, FCGR2A, BPI, LDLR, P4HA1,
CEACAM6, CST7, ARRDC3, RP11-844P9.2, NHERF1, ZNF701, CREB3L2, IRF2BP2, TNFAIP8, PLEK, PTGER4, RP11-572P18.1, MT-ND4L, ANKRD20A5P, ARHGEF17, NRXN2, SRGN, KDELR1, CITED2, ST3GAL1, PRSS57, ABHD4, MANBA, AC004057.1, RGS18,
GAB2, PRDM8, ZFP36L2, GLUL, RP11-12A20.7, GDF11, SYNGAP1, NBPF19, CH17-431G21.1, ANKZF1, MT-ATP8, MYC, RAB44, ACCS, RP4-669L17.8, SLC2A5, M1AP, KDM4B, CYP2S1, FAM157A, ATXN3, CCNG2, RPS28, NPIPB4, TSPOAP1,
WBP2, AC012314.3, LRP1, RPL23AP42, KALRN, SEZ6L2, THEMIS2, CDK15, MAST3, SIGLEC6, RPS28P7, KMT2E, FLNB, FADS1, CAT, TSPAN14, PLIN2, STAT2, LOC102724594, HERC2P2, AP1G2, BNIP3, LYST, MPO, AC012314.5,
COMMD3-BMI1, VPS8, TTN, CLEC12A, SCD, AC012314.2, ARHGEF1, CREBBP, PNRC1, MROH6, FLI1, ATF7, BTG1, KSR1, DST, INTS3, RBM14, ABCC9, ACTMAP, POLR2J, HOMER3, MTRNR2L11, CD34, GABRP, LGALS8

Down-regulated or lower (250):
ACTR2 ADAM10 ADAMTS7 AEN AHRR ALYREF ANGPTL6 ANPEP ARHGAP11A ARID5B ARL5A ATP13A3 BIRC5 BLOC1S6 BZW1 CA8 CALM2 CBFB CBX3 CCAR1 CCDC47 CCM2 CCT2 CDK2AP1 CDV3
CELF2 CEP170 CFAP54 CHD7 CLIC1 COX5A CPT1A CPXM1 CST3 CTB-63M22.1 CTD-2014B16.2 CTD-2192J16.22 CYCS DDAH2 DDHD2 DDI2 DDX18 DDX21 DEGS1 DEPTOR DESI2 DGKH DNAJA1 DNTTIP2 DSCC1
E2F6 EEF1A1P11 EEF1A1P5 EGFL7 EI24 EIF1AX EIF2S1 EIF3B EIF3FP1 EIF3FP3 EIF4A3 EIF4BP7 EIF4E EIF5A EIF5AL1 EIF5B EMBP1 EPOP ERH ETF1 FABP5 FABP5P3 FAM171A1 FAM3C FBN2
FKBP5 FOXN3 FSCN1 G3BP1 G3BP2 GALNT2 GCLC GNA12 GNL3 GNPNAT1 GTF3C6 H3-3A HACD3 HIGD1A HIP1R HIVEP3 HMGB1 HMGB3 HNRNPA1L3 HNRNPAB HNRNPUP1 HOMER2 HSP90AA1 HSP90AB2P HSPA4
HSPA9 HSPE1P3 IARS2 ICAM3 IDH2 IGFBP2 IGLL1 IKZF1 ITM2A JPT1 JSRP1 KCTD20 KIF5B KPNA2 KPNB1 LAP3 LDHAP7 LDHB LGALS3BP LIMD2 LIMS1 LPAR6 LPIN2 LRRC58 LRRC59
LTV1 LYN MACROH2A1 MAPK6 MARCKSL1 MCM4 MCM6 MCM7 MMP28 MORC4 MTCO1P12 MTND4P12 MTRNR2L4 MTRNR2L6 MTRNR2L8 MYL12B MYO1G MYOF NAA50 NAP1L1P1 NBEAL1 NEK6 NIFK NIP7 NKD1
NKD2 NOL11 NOLC1 NPM1 NPR3 NSUN2 NUCKS1 ODC1 PARP1 PDLIM1 PIGW POLE POLR1F POLR1G POU3F3 PPA1 PPIF PPP1R14B PPP1R14BP3 PPP3CB PRDX1 PRELID1 PRICKLE4 PSAT1 PSMC1P1
PSMD12 PSME3 PTMA PTPN6 PUS7 RANBP2 RBM3 RCBTB1 RGS9 RIOX2 RP11-1012A1.7 RP11-134E15.2 RP11-159J3.1 RP11-166B2.1 RP11-424C20.2 RP11-641D5.1 RP11-665C16.9 RP13-1032I1.10 RP13-444K19.1 RPL12P38 RPL13AP5 RPL14 RPL21 RPL23 RPL23A
RPL36A-HNRNPH2 RPL38 RPL3P4 RPL9 RPS26 RPS6KB1 RPS9 RPSA RPTOR RRP1B SAMSN1 SAPCD2 SHLD2 SKIL SLBP SLC25A32 SLC39A14 SNRPB2 SRSF1 SRSF2 STARD7 STMN1 SUB1 TASOR2 TBC1D8B
TCEA1P2 TDG TENT5C TES TFAM THAP12 TMEM123 TMEM33 TMPO TNPO1 TOP2A TWF1 TXNDC5 TXNRD1 U2AF1 UBASH3B UBC UBTF UCHL5 VCP VDAC1 WDR36 WWC2 YWHAQ ZMAT3

Study: GSE102243
